Organism: Homo sapiens
Source: Enrichr library LINCS L1000 Chem Pert
Set type: genes differentially expressed after treatment with a drug or compound
Resource: https://clue.io/

Up-regulated or higher (56):
- ERAP1 (endoplasmic reticulum aminopeptidase 1)
- OXA1L (OXA1L mitochondrial inner membrane insertase)
- C5 (complement C5)
- EPOR (erythropoietin receptor)
- DPM2 (dolichyl-phosphate mannosyltransferase subunit 2, regulatory)
- CD33 (CD33 molecule)
- ASIC2 (acid sensing ion channel subunit 2)
- PACSIN3 (protein kinase C and casein kinase substrate in neurons 3)
- COL1A1 (collagen type I alpha 1 chain)
- PSMA7 (proteasome 20S subunit alpha 7)
- DLGAP4 (DLG associated protein 4)
- CRYGC (crystallin gamma C)
- NAXD (NAD(P)HX dehydratase)
- CYP51A1 (cytochrome P450 family 51 subfamily A member 1)
- TLCD3A (TLC domain containing 3A)
- DYRK1B (dual specificity tyrosine phosphorylation regulated kinase 1B)
- CACFD1 (calcium channel flower domain containing 1)
- SLC19A4P (solute carrier family 19 member 4, pseudogene)
- ADCYAP1 (adenylate cyclase activating polypeptide 1)
- CBFA2T2 (CBFA2/RUNX1 partner transcriptional co-repressor 2)
- DSP (desmoplakin)
- ARID4B (AT-rich interaction domain 4B)
- ARIH1 (ariadne RBR E3 ubiquitin protein ligase 1)
- IER3 (immediate early response 3)
- CLASP2 (cytoplasmic linker associated protein 2)
- GTF2H3 (general transcription factor IIH subunit 3)
- DBP (D-box binding PAR bZIP transcription factor)
- APBA1 (amyloid beta precursor protein binding family A member 1)
- FBXL6 (F-box and leucine rich repeat protein 6)
- BATF (basic leucine zipper ATF-like transcription factor)
- AKR1C3 (aldo-keto reductase family 1 member C3)
- SMARCA4 (SWI/SNF related BAF chromatin remodeling complex subunit ATPase 4)
- DSG2 (desmoglein 2)
- DIPK2B (divergent protein kinase domain 2B)
- ELK4 (ETS transcription factor ELK4)
- CHRNG (cholinergic receptor nicotinic gamma subunit)
- ATF4 (activating transcription factor 4)
- CRYGB (crystallin gamma B)
- CDC20 (cell division cycle 20)
- CLDN15 (claudin 15)
- EPS15 (epidermal growth factor receptor pathway substrate 15)
- EP400 (E1A binding protein p400)
- ARHGAP33 (Rho GTPase activating protein 33)
- EBP (EBP cholestenol delta-isomerase)
- DSC3 (desmocollin 3)
- DNAH3 (dynein axonemal heavy chain 3)
- SLC14A2 (solute carrier family 14 member 2)
- ARHGAP28 (Rho GTPase activating protein 28)
- MVB12B (multivesicular body subunit 12B)
- FRS2 (fibroblast growth factor receptor substrate 2)
- AMIGO2 (adhesion molecule with Ig like domain 2)
- PPIL2 (peptidylprolyl isomerase like 2)
- ARAP2 (ArfGAP with RhoGAP domain, ankyrin repeat and PH domain 2)
- C1orf35 (chromosome 1 open reading frame 35)
- ABI2 (abl interactor 2)
- CAPN10 (calpain 10)

Down-regulated or lower (29):
ST3GAL6, BHMT2, CTNND1, PRPH, EDNRA, CAPN10, CENPC, HUNK, DDX17, LBR, APOBEC1, KCNJ12, ATP8B4, ANK2, PMPCA, LPGAT1, DHX29, NRIP3, ITGB3, CRTAP, AGRN, GP2, RARB, PNLIPRP2, EML3,
NR2F6, MAP1LC3B, NHLRC2, FRS3

Gene set: CPC006 HEPG2 6H-wortmannin-10.0
